stat3 18500982 mesc gof mouse gpl83 gds3446
Mus musculus, Enrichr library TF-LOF Expression from GEO

Study: GDS3446
Set type: genes differentially expressed after knockdown, knockout, mutation or overexpression of the named gene
Resource: http://www.ncbi.nlm.nih.gov/geo/

Up-regulated or higher (84):
- 130388_AT
- 166798_AT
- 168679_R_AT
- 1700001G11Rik (RIKEN cDNA 1700001G11 gene)
- 1700011D18Rik (RIKEN cDNA 1700011D18 gene)
- 1700019L22Rik (RIKEN cDNA 1700019L22 gene)
- 1700030J22Rik (RIKEN cDNA 1700030J22 gene)
- 1700051A21Rik (RIKEN cDNA 1700051A21 gene)
- 2010310C07Rik (RIKEN cDNA 2010310C07 gene)
- 4833415N18Rik (RIKEN cDNA 4833415N18 gene)
- 4930544D05Rik (RIKEN cDNA 4930544D05 gene)
- 4930588J15Rik (RIKEN cDNA 4930588J15 gene)
- 4933411K16Rik (RIKEN cDNA 4933411K16 gene)
- 5730433K22Rik (RIKEN cDNA 5730433K22 gene)
- 9630045H20Rik (RIKEN cDNA 9630045H20 gene)
- AA177953
- AA691584
- AI413759 (expressed sequence AI413759)
- AI428907
- AI451116
- AI451227
- AI503858
- AI747634
- AI853313
- Atp6v1b2 (ATPase, H+ transporting, lysosomal V1 subunit B2)
- Atpaf1 (ATP synthase mitochondrial F1 complex assembly factor 1)
- AU042865
- AV020599
- AV044182
- AV099616
- AV151271
- AV160266
- AV340292
- AV348705
- AW047246
- AW060438
- AW122579
- AW124659
- AW215889
- Btc (betacellulin, epidermal growth factor family member)
- Cdc45 (cell division cycle 45)
- Cdh8 (cadherin 8)
- Ermard (ER membrane associated RNA degradation)
- Fam124a (family with sequence similarity 124, member A)
- Fzr1 (fizzy and cell division cycle 20 related 1)
- Gata3 (GATA binding protein 3)
- Gpr61 (G protein-coupled receptor 61)
- Hrnr (hornerin)
- Hspa13 (heat shock protein family A (Hsp70) member 13)
- Kctd4 (potassium channel tetramerisation domain containing 4)
- Krtap10-10 (keratin associated protein 10-10)
- Krtap9-1 (keratin associated protein 9-1)
- LOC100042413
- LOC100502777
- Lta4h (leukotriene A4 hydrolase)
- Mllt3 (myeloid/lymphoid or mixed-lineage leukemia; translocated to, 3)
- Morc3 (microrchidia 3)
- Ndufa9 (NADH:ubiquinone oxidoreductase subunit A9)
- Niban1 (niban apoptosis regulator 1)
- Nrg3 (neuregulin 3)
- Perm1 (PPARGC1 and ESRR induced regulator, muscle 1)
- Mbp (myelin basic protein)
- Prkab2 (protein kinase, AMP-activated, beta 2 non-catalytic subunit)
- Prrc2b (proline-rich coiled-coil 2B)
- Prrx2 (paired related homeobox 2)
- Rb1cc1 (RB1-inducible coiled-coil 1)
- Recql (RecQ protein-like)
- Rundc1 (RUN domain containing 1)
- Scara5 (scavenger receptor class A, member 5)
- Scgb2b23-ps (secretoglobin, family 2B, member 23, pseudogene)
- Sp5 (trans-acting transcription factor 5)
- Slc35h1 (solute carrier family 35 member H1)
- Stip1 (stress-induced phosphoprotein 1)
- Stx3 (syntaxin 3)
- Suclg2 (succinate-Coenzyme A ligase, GDP-forming, beta subunit)
- Tekt3 (tektin 3)
- Tmem184a (transmembrane protein 184a)
- Tmem185b (transmembrane protein 185B)
- Tor3a (torsin family 3, member A)
- Trip6 (thyroid hormone receptor interactor 6)
- Trp53bp2 (transformation related protein 53 binding protein 2)
- Wrn (Werner syndrome RecQ like helicase)
- Zbtb20 (zinc finger and BTB domain containing 20)
- Zbtb44 (zinc finger and BTB domain containing 44)

Down-regulated or lower (45):
- 134366_F_AT
- 169254_AT
- 2810408I11Rik (RIKEN cDNA 2810408I11 gene)
- 9430098F02Rik (RIKEN cDNA 9430098F02 gene)
- AI046503
- AI415013
- AI480682
- AI503138
- AI503703
- AI504042
- AI505433
- AI507909
- AI851604
- Arhgef2 (Rho/Rac guanine nucleotide exchange factor 2)
- Asb1 (ankyrin repeat and SOCS box-containing 1)
- AV058590
- AV119061
- AV149779
- Bphl (biphenyl hydrolase like)
- Cldn7 (claudin 7)
- Dock9 (dedicator of cytokinesis 9)
- Duxbl1 (double homeobox B-like 1)
- Elk4 (ETS transcription factor ELK4)
- Exoc5 (exocyst complex component 5)
- Fam120aos (family with sequence similarity 120A, opposite strand)
- Gm4850 (predicted pseudogene 4850)
- Gpr62 (G protein-coupled receptor 62)
- Lrfn3 (leucine rich repeat and fibronectin type III domain containing 3)
- Micu2 (mitochondrial calcium uptake 2)
- Mrpl38 (mitochondrial ribosomal protein L38)
- Ncaph2 (non-SMC condensin II complex, subunit H2)
- Pcid2 (PCI domain containing 2)
- Pex13 (peroxisomal biogenesis factor 13)
- Plod1 (procollagen-lysine, 2-oxoglutarate 5-dioxygenase 1)
- Rcbtb2 (regulator of chromosome condensation (RCC1) and BTB (POZ) domain containing protein 2)
- Slc35f1 (solute carrier family 35, member F1)
- Smarca4 (SWI/SNF related, matrix associated, actin dependent regulator of chromatin, subfamily a, member 4)
- Stpg4 (sperm tail PG rich repeat containing 4)
- Sult1e1 (sulfotransferase family 1E, member 1)
- Tfam (transcription factor A, mitochondrial)
- Tff1 (trefoil factor 1)
- Ttc21a (tetratricopeptide repeat domain 21A)
- Ush2a (usherin)
- Zfp2 (zinc finger protein 2)
- Zfp7 (zinc finger protein 7)
